CPC001 VCAP 6H-ciprofibrate-10.0
Homo sapiens, Enrichr library LINCS L1000 Chem Pert

Set type: genes differentially expressed after treatment with a drug or compound
Resource: https://clue.io/

Up-regulated or higher (24):
ART3, ASB4, ATP6V0E1, C14orf93, CCL18, CCND2, CPNE6, CPOX, EPS8, FASTKD5, GYG2, HOMER2, HSPG2, IGF1R, KDM5B, NPBWR2, PRPF4, PSG3, RRP1B, SNHG20, TANC2, TBC1D1, TICAM1, UBR7

Down-regulated or lower (14):
ACO2, AKT3, ASMT, ATP6V1C1, BABAM2, C6orf62, CASP10, CD7, CDC45, CHI3L1, DKC1, HEXA, IGFBP1, SPAG4
